Organism: Homo sapiens
Source: Harmonizome dataset CMAP Signatures of Differentially Expressed Genes for Small Molecules
Set type: small molecule perturbation
Association: gene-small molecule associations by differential expression of gene following small molecule perturbation
Measurement: gene expression by microarray

Increased expression (100):
ADAM5, AFAP1, AHI1, AIPL1, ALOX12P2, ANKRA2, ANXA2P3, APBB3, APLP1, ASTN2, BCL9, BTG1, C14orf93, CASZ1, CBLB, CCN1, CCNG2, CCPG1, CDC25C, CEP164, CFAP44, CLDN15, COQ8A, CPE, CYLD,
DMTN, EMID1, EVA1B, FBXO11, FEZ1, FH, GLI3, GMPR, GNL3L, GRB7, GTF2I, H2BC17, HBP1, HDAC5, HEMK1, HFE, HIVEP2, HPS1, IFNA6, INPP5K, KCNJ1, KIAA0319L, KLF5, KLF6, KLHL24,
LONP2, LSM14B, LUZP1, MAP1A, MAPK8IP3, MED6, MINDY1, MRTFA, MUC3A, NEAT1, NEDD9, NFRKB, NFX1, NR3C1, NR4A2, NUMA1, PDLIM7, PHAF1, PLCB1, PLCXD1, PLEKHB1, PLPP3, PPIL2, PRF1, RAB11FIP5,
RAD51B, S100A11, SAYSD1, SCAND2P, SCARB1, SCARB2, SCN10A, SIX2, SLC31A2, SMAD3, SPTAN1, STAM2, STX7, TLE4, TMT1A, TRAK1, TRIM23, TXNIP, ULK2, WDR1, YLPM1, ZFP30, ZNF211, ZNF446, ZNF770

Decreased expression (97):
- SPIDR (scaffold protein involved in DNA repair)
- RAI14 (retinoic acid induced 14)
- THUMPD2 (THUMP domain 2 tRNA and snRNA guanosine methyltransferase)
- OR7E156P (olfactory receptor family 7 subfamily E member 156 pseudogene)
- CASP3 (caspase 3)
- ZBTB22 (zinc finger and BTB domain containing 22)
- SLC38A12 (solute carrier family 38 member 12)
- SYNGR3 (synaptogyrin 3)
- EPN2 (epsin 2)
- GSTM2 (glutathione S-transferase mu 2)
- GLS2 (glutaminase 2)
- ZBED1 (zinc finger BED-type containing 1)
- PYCR1 (pyrroline-5-carboxylate reductase 1)
- MTRF1 (mitochondrial translation release factor 1)
- CYP2J2 (cytochrome P450 family 2 subfamily J member 2)
- RRS1 (regulator of ribosome synthesis 1)
- PROS1 (protein S)
- FA2H (fatty acid 2-hydroxylase)
- SLC68A1 (solute carrier family 68 member 1)
- TMEM127 (transmembrane protein 127)
- ZNF668 (zinc finger protein 668)
- ORC1 (origin recognition complex subunit 1)
- GNA13 (G protein subunit alpha 13)
- ZNF205 (zinc finger protein 205)
- FPGS (folylpolyglutamate synthase)
- IFRD1 (interferon related developmental regulator 1)
- L2HGDH (L-2-hydroxyglutarate dehydrogenase)
- PIGL (phosphatidylinositol glycan anchor biosynthesis class L)
- PHLPP1 (PH domain and leucine rich repeat protein phosphatase 1)
- SMPD2 (sphingomyelin phosphodiesterase 2)
- HMOX1 (heme oxygenase 1)
- SH2B3 (SH2B adaptor protein 3)
- PER3 (period circadian regulator 3)
- OSTM1 (osteoclastogenesis associated transmembrane protein 1)
- PUS7L (pseudouridine synthase 7 like)
- STARD5 (StAR related lipid transfer domain containing 5)
- DUSP5 (dual specificity phosphatase 5)
- SULT2B1 (sulfotransferase family 2B member 1)
- HEATR3 (HEAT repeat containing 3)
- SMARCAL1 (SNF2 related chromatin remodeling annealing helicase 1)
- OPA3 (outer mitochondrial membrane lipid metabolism regulator OPA3)
- MYL5 (myosin light chain 5)
- WRN (WRN RecQ like helicase)
- DTX4 (deltex E3 ubiquitin ligase 4)
- ABTB2 (ankyrin repeat and BTB domain containing 2)
- FLT4 (fms related receptor tyrosine kinase 4)
- ERCC3 (ERCC excision repair 3, TFIIH core complex helicase subunit)
- CDR2L (cerebellar degeneration related protein 2 like)
- DRC8 (dynein regulatory complex subunit 8)
- VASH2 (vasohibin 2)
- TEDC2 (tubulin epsilon and delta complex 2)
- EPHA2 (EPH receptor A2)
- DAPK3 (death associated protein kinase 3)
- PRMT7 (protein arginine methyltransferase 7)
- CEBPA (CCAAT enhancer binding protein alpha)
- P2RY6 (pyrimidinergic receptor P2Y6)
- PODXL2 (podocalyxin like 2)
- PDK1 (pyruvate dehydrogenase kinase 1)
- LRRC8E (leucine rich repeat containing 8 VRAC subunit E)
- MIR22HG (MIR22 host gene)
- CCDC9 (coiled-coil domain containing 9)
- MBOAT2 (membrane bound glycerophospholipid O-acyltransferase 2)
- TANC2 (tetratricopeptide repeat, ankyrin repeat and coiled-coil containing 2)
- ZNF273 (zinc finger protein 273)
- PPAN (peter pan homolog)
- ZNF165 (zinc finger protein 165)
- ECHDC3 (enoyl-CoA hydratase domain containing 3)
- NUP42 (nucleoporin 42)
- TCTN2 (tectonic family member 2)
- SNHG3 (small nucleolar RNA host gene 3)
- SNHG20 (small nucleolar RNA host gene 20)
- MRNIP (MRN complex interacting protein)
- FJX1 (four-jointed box kinase 1)
- NOP2 (NOP2 nucleolar protein)
- ATF3 (activating transcription factor 3)
- EOGT (EGF domain specific O-linked N-acetylglucosamine transferase)
- ERN2 (endoplasmic reticulum to nucleus signaling 2)
- TMEM165 (transmembrane protein 165)
- DSPP (dentin sialophosphoprotein)
- RARS1 (arginyl-tRNA synthetase 1)
- RHPN1-AS1 (RHPN1 antisense RNA 1)
- NES (nestin)
- RANGRF (RAN guanine nucleotide release factor)
- GUCY1B2 (guanylate cyclase 1 soluble subunit beta 2 (pseudogene))
- PRR3 (proline rich 3)
- GMPPA (GDP-mannose pyrophosphorylase A)
- USP18 (ubiquitin specific peptidase 18)
- DBNDD1 (dysbindin domain containing 1)
- GTF2A1 (general transcription factor IIA subunit 1)
- ZNF813 (zinc finger protein 813)
- ATP7B (ATPase copper transporting beta)
- ABCA11P (ATP binding cassette subfamily A member 11, pseudogene)
- NDRG4 (NDRG family member 4)
- IFT22 (intraflagellar transport 22)
- PUS1 (pseudouridine synthase 1)
- TRIM16 (tripartite motif containing 16)
- FERRY3 (FERRY endosomal RAB5 effector complex subunit 3)

Gene list: LY-294002-6956
